mestranol
Homo sapiens, DSigDB

Evidence: expression signature from Connectivity Map microarrays

Up in HL60 cells (9):
- MT1F (metallothionein 1F)
- MT1G (metallothionein 1G)
- MT1X (metallothionein 1X)
- MT1HL1 (metallothionein 1H like 1)
- MT1H (metallothionein 1H)
- ABCA1 (ATP binding cassette subfamily A member 1)
- MT1E (metallothionein 1E)
- MT1P3 (metallothionein 1 pseudogene 3)
- MT2A (metallothionein 2A)

Up in MCF7 cells (9):
EGR1, MT1X, PMAIP1, SEMA3B, CHAC1, GINS4, MAFF, EGR3, MT1F

Down in PC3 cells (7):
- ADCY8 (adenylate cyclase 8)
- CD28 (CD28 molecule)
- CYP1B1 (cytochrome P450 family 1 subfamily B member 1)
- DSPP (dentin sialophosphoprotein)
- HAB1
- HDLBP (high density lipoprotein binding protein)
- MAP2K7 (mitogen-activated protein kinase kinase 7)

Up in PC3 cells (19):
SERPIND1, AQP3, MT1X, DMBT1, MT1F, SLC16A3, IL33R, PTGES, ISG20, HSPA6, UTP18, OASL, SLC30A1, HMOX1, CLDN4, STC1, MT1M, MAP7, EGR1
